CPC013 PC3 24H-BRD-K45818044-10.0
Homo sapiens, Enrichr library LINCS L1000 Chem Pert

Set type: genes differentially expressed after treatment with a drug or compound
Resource: https://clue.io/

Up-regulated or higher (34):
- ADH5 (alcohol dehydrogenase 5 (class III), chi polypeptide)
- AQP1 (aquaporin 1 (Colton blood group))
- ASRGL1 (asparaginase and isoaspartyl peptidase 1)
- ATP9B (ATPase phospholipid transporting 9B)
- BCAN (brevican)
- C2CD5 (C2 calcium dependent domain containing 5)
- CASP10 (caspase 10)
- CD164 (CD164 molecule)
- CDHR1 (cadherin related family member 1)
- CHRD (chordin)
- CNOT8 (CCR4-NOT transcription complex subunit 8)
- COL1A1 (collagen type I alpha 1 chain)
- CRTC3 (CREB regulated transcription coactivator 3)
- CRY2 (cryptochrome circadian regulator 2)
- DBH (dopamine beta-hydroxylase)
- DNMT3L (DNA methyltransferase 3 like)
- DZIP1 (DAZ interacting zinc finger protein 1)
- ELK1 (ETS transcription factor ELK1)
- EMC7 (ER membrane protein complex subunit 7)
- ERLIN1 (ER lipid raft associated 1)
- GABRP (gamma-aminobutyric acid type A receptor subunit pi)
- GRID2 (glutamate ionotropic receptor delta type subunit 2)
- GYS1 (glycogen synthase 1)
- IFNA2 (interferon alpha 2)
- IGFBP1 (insulin like growth factor binding protein 1)
- IGFBP2 (insulin like growth factor binding protein 2)
- JUN (Jun proto-oncogene, AP-1 transcription factor subunit)
- MAIP1 (matrix AAA peptidase interacting protein 1)
- PTK2B (protein tyrosine kinase 2 beta)
- REX1BD (required for excision 1-B domain containing)
- SLC27A3 (solute carrier family 27 member 3)
- SMC1A (structural maintenance of chromosomes 1A)
- TMEM230 (transmembrane protein 230)
- ZWILCH (zwilch kinetochore protein)

Down-regulated or lower (30):
- ACAA2 (acetyl-CoA acyltransferase 2)
- ADAM17 (ADAM metallopeptidase domain 17)
- ARSD (arylsulfatase D)
- ATP2B2 (ATPase plasma membrane Ca2+ transporting 2)
- CAPNS1 (calpain small subunit 1)
- CDK7 (cyclin dependent kinase 7)
- CEP68 (centrosomal protein 68)
- COPZ1 (coat protein complex I subunit zeta 1)
- CTSE (cathepsin E)
- DPF2 (double PHD fingers 2)
- GNRHR (gonadotropin releasing hormone receptor)
- GRIA4 (glutamate ionotropic receptor AMPA type subunit 4)
- HSPH1 (heat shock protein family H (Hsp110) member 1)
- IFFO1 (intermediate filament family orphan 1)
- IFNA14 (interferon alpha 14)
- IFT81 (intraflagellar transport 81)
- IL17RC (interleukin 17 receptor C)
- ITCH (itchy E3 ubiquitin protein ligase)
- KCND3 (potassium voltage-gated channel subfamily D member 3)
- KLHL9 (kelch like family member 9)
- LHCGR (luteinizing hormone/choriogonadotropin receptor)
- MELK (maternal embryonic leucine zipper kinase)
- MPZL1 (myelin protein zero like 1)
- NR4A3 (nuclear receptor subfamily 4 group A member 3)
- P4HA2 (prolyl 4-hydroxylase subunit alpha 2)
- TADA3 (transcriptional adaptor 3)
- TAFAZZIN (tafazzin, phospholipid-lysophospholipid transacylase)
- TAPBPL (TAP binding protein like)
- TIMM9 (translocase of inner mitochondrial membrane 9)
- TXNRD1 (thioredoxin reductase 1)
